Organism: Homo sapiens
Source: Enrichr library LINCS L1000 Chem Pert
Set type: genes differentially expressed after treatment with a drug or compound
Resource: https://clue.io/

Up-regulated or higher (103):
- LTBP3 (latent transforming growth factor beta binding protein 3)
- CHN1 (chimerin 1)
- MEIS1 (Meis homeobox 1)
- BST2 (bone marrow stromal cell antigen 2)
- APOE (apolipoprotein E)
- SERPINF1 (serpin family F member 1)
- PRDX2 (peroxiredoxin 2)
- IFI27 (interferon alpha inducible protein 27)
- EGFL6 (EGF like domain multiple 6)
- AGL (amylo-alpha-1,6-glucosidase and 4-alpha-glucanotransferase)
- MINDY1 (MINDY lysine 48 deubiquitinase 1)
- FAXDC2 (fatty acid hydroxylase domain containing 2)
- H2BC5 (H2B clustered histone 5)
- YPEL5 (yippee like 5)
- GLRX (glutaredoxin)
- CAPN1 (calpain 1)
- ADIRF (adipogenesis regulatory factor)
- KRT19 (keratin 19)
- RARRES1 (retinoic acid receptor responder 1)
- ISG15 (ISG15 ubiquitin like modifier)
- CTSK (cathepsin K)
- TNFSF10 (TNF superfamily member 10)
- STS (steroid sulfatase)
- TCIM (transcriptional and immune response regulator)
- CRABP2 (cellular retinoic acid binding protein 2)
- EIF4B (eukaryotic translation initiation factor 4B)
- FGFR2 (fibroblast growth factor receptor 2)
- BCL6 (BCL6 transcription repressor)
- ATF3 (activating transcription factor 3)
- RIPOR2 (RHO family interacting cell polarization regulator 2)
- MMP9 (matrix metallopeptidase 9)
- RGCC (regulator of cell cycle)
- HBB (hemoglobin subunit beta)
- SPRR3 (small proline rich protein 3)
- H2AC25 (H2A clustered histone 25)
- MXRA5 (matrix remodeling associated 5)
- ID2 (inhibitor of DNA binding 2)
- RGS1 (regulator of G protein signaling 1)
- SLPI (secretory leukocyte peptidase inhibitor)
- SULF1 (sulfatase 1)
- LUM (lumican)
- GULP1 (GULP PTB domain containing engulfment adaptor 1)
- SCPEP1 (serine carboxypeptidase 1)
- FGF9 (fibroblast growth factor 9)
- AHNAK2 (AHNAK nucleoprotein 2)
- SYBU (syntabulin)
- TSC22D3 (TSC22 domain family member 3)
- KYNU (kynureninase)
- COL3A1 (collagen type III alpha 1 chain)
- PAM (peptidylglycine alpha-amidating monooxygenase)
- SEL1L3 (SEL1L family member 3)
- CTSD (cathepsin D)
- KRT13 (keratin 13)
- SCNN1A (sodium channel epithelial 1 subunit alpha)
- FBLN1 (fibulin 1)
- SPON1 (spondin 1)
- DPT (dermatopontin)
- BTG1 (BTG anti-proliferation factor 1)
- HSPB8 (heat shock protein family B (small) member 8)
- S100A9 (S100 calcium binding protein A9)
- GUSBP3 (GUSB pseudogene 3)
- MSLN (mesothelin)
- CLDN7 (claudin 7)
- SFTPA2 (surfactant protein A2)
- METRN (meteorin, glial cell differentiation regulator)
- XIST (X inactive specific transcript)
- CFB (complement factor B)
- CYP4B1 (cytochrome P450 family 4 subfamily B member 1)
- SULT1A1 (sulfotransferase family 1A member 1)
- CLDN10 (claudin 10)
- ITM2C (integral membrane protein 2C)
- HPGD (15-hydroxyprostaglandin dehydrogenase)
- LXN (latexin)
- IFT27 (intraflagellar transport 27)
- CHRDL1 (chordin like 1)
- MUC1 (mucin 1, cell surface associated)
- AQP3 (aquaporin 3 (Gill blood group))
- NMRK1 (nicotinamide riboside kinase 1)
- LHFPL2 (LHFPL tetraspan subfamily member 2)
- TFRC (transferrin receptor)
- DCN (decorin)
- SLC34A2 (solute carrier family 34 member 2)
- GPNMB (glycoprotein nmb)
- NBEA (neurobeachin)
- TRIM2 (tripartite motif containing 2)
- TMOD1 (tropomodulin 1)
- CFD (complement factor D)
- CHL1 (cell adhesion molecule L1 like)
- SLC1A1 (solute carrier family 1 member 1)
- PNPLA4 (patatin like domain 4, phospholipase and triacylglycerol lipase)
- LAMP3 (lysosome associated membrane protein 3)
- MEF2C (myocyte enhancer factor 2C)
- PTGDS (prostaglandin D2 synthase)
- SKAP2 (src kinase associated phosphoprotein 2)
- LYZ (lysozyme)
- RAB25 (RAB25, member RAS oncogene family)
- PLEKHB1 (pleckstrin homology domain containing B1)
- DUSP22 (dual specificity phosphatase 22)
- S100A4 (S100 calcium binding protein A4)
- RASSF2 (Ras association domain family member 2)
- NR4A2 (nuclear receptor subfamily 4 group A member 2)
- RGS2 (regulator of G protein signaling 2)
- LCN2 (lipocalin 2)

Down-regulated or lower (53):
ADRB2 ATP1B1 BASP1 CALD1 CAVIN1 CCN1 CCND2 CD24 CDC25A CDC42EP3 COL4A2 CRIM1 CX3CR1 CXCL3 DDAH1 DDX3Y ECI2 EPB41L2 F3 FST HACD3 IRS2 KDM5D LEF1 MAPKAPK3
MARCKS NRG1 PCDH9 PHACTR2 PMAIP1 PPP2CB PTX3 REEP5 RHOV RPS4Y1 SACS SCGB2A2 SERPINE1 SERPINE2 SKP2 SLC20A1 SPP1 TAGLN TARP TGFBI THBS1 TMEM158 TMEM176A TMEM176B TUBB6
TYMS UBE2S ZWINT

Gene set: LJP005 MCF10A 24H-dasatinib-1.11
